# CRCGN017_MCF10A.TP53.M_24H:C22

Organism: Homo sapiens
Source: Harmonizome dataset Carcinogenome Chemical Perturbation Carcinogenicity Signatures
Set type: small molecule perturbation
Association: gene-small molecule perturbation associations by differential expression of gene following small molecule perturbation
Measurement: gene expression by L1000 assay

vorinostat 10.0 um perturbation at 24 h in MCF10A.TP53.M (Carcinogenome)

Increased expression (1000):
ST3GAL5, ALDOC, CEMIP2, PRAF2, RAP1GAP, FOXO4, PTPN1, WFS1, TIMP2, DYRK3, TMEM50A, BNIP3L, NUCB2, HMOX1, SKIC2, SSBP2, GAA, IGFBP3, NIT1, PLA2G15, SERPINE1, FGFR4, LGMN, AAMDC, OCEL1,
RBKS, INSIG1, GABARAPL2, VAT1, ID2, ANO10, EXTL2, H2BC21, GDI1, GNAI1, STXBP1, TUBB2B, STAT1, IGF2R, CYB5R3, GMCL1, CDK5, RAB3A, PDE6D, VPS8, CDKN1C, NME7, CDPF1, DGAT1, PIEZO2,
ATP1B1, CLBA1, GET1, CLEC16A, FYN, CCNA1, GNAI2, POLD4, TBPL1, DENND2D, PRSS23, FIG4, TNFSF9, MOSPD3, TMEM184B, JARID2, CARMIL1, TTLL1, NFS1, SNAP29, DNAJB1, STX1A, FAM117A, APBB3, WASHC5,
SPG11, MAPK3, CALCOCO1, MMD, PIK3R3, SARAF, IZUMO4, WDR47, CADM1, CRYZL1, IFI6, FBXO2, DUSP10, NIPSNAP1, KIF3B, CDC45, ATF3, CATSPER2, SLC25A44, RRAGA, USP20, SLC67A1, MRNIP, POLG2, DNAJB2,
TM7SF2, ABCA7, HPS5, CSRNP2, SDF2, ABCG1, APH1B, ARHGAP29, OSBPL9, KDM6B, PCYOX1L, LMTK1, CLTCL1, SRP14, P3H1, COL21A1, CASP9, YIPF1, BEST1, ENAH, ROGDI, LZTR1, WHRN, SFXN3, PI4KA,
NPC1L1, LDHC, HDAC3, RTF2, WDR19, UBE2L6, NR0B2, SENP2, SNAP23, RTL8C, ACAD10, UBE4A, CACNA2D2, PEG10, ATP6V1E1, SPANXB1, STUB1, LOC102723713, CLDND1, UFD1, SPANXA1, RING1, MGST3, SMYD3, TKTL1,
HDAC5, UNC5B, HABP4, VIPAS39, LIG4, DFFA, RTN3, OXSR1, NEDD9, WDTC1, RAB8B, ABCD3, GSTA1, NQO2, DIABLO, IFT20, RAB31, GLRX, AGO1, SMIM29, MAN2B1, TMEM59, DOK7, CYB5R5, EVI5,
KIF3C, CHMP1B, TRAFD1, GLO1, GSTA3, WIPI1, RNF34, PHF21A, BMPR2, CYB5R1, TUBB4A, ABHD6, TXNRD1, DNM1, SLC35E2B, GRN, TMEM45A, PLPPR2, SLC7A7, TRIM24, NXPH4, IFT52, DSTN, FAM8A1, CTSA,
GOLGB1, ENO2, MAGEA6, PIGT, FGG, RSU1, MCOLN1, SEMA3B, YIPF5, MALT1, TRIM62, KCTD17, EPB41L2, WHR1, FPGT, SORT1, ARHGEF18, BBS1, NGFR, DUSP14, DAAM2, GPATCH8, MXI1, APBB1, IFT81,
FOSB, EFHC1, ATG2A, TEX2, GTF2B, HMG20B, MMP24OS, GCC2, PCMT1, ANKS1A, ISYNA1, KIFAP3, LANCL1, TTLL3, KLK1, ASAP3, ABCD1, TSNAXIP1, HSD17B8, PHKG2, YPEL5, YJU2B, ASMTL, NAA11, DHX40,
CD3D, NDRG3, PCDH17, NR4A3, DNAH3, GAGE8, ACSBG2, SPINK2, IFI30, AGTPBP1, APLP1, RBBP5, CRADD, PPP2R5B, MAST3, SLC9A1, ATG4B, EDIL3, ELOB, ANKZF1, TPPP3, PLA2G6, CDIPT, DDX24, BBLN,
TRAK2, SERTAD3, CSF1R, CD3E, SNTA1, AHCYL1, RAB26, NR4A1, CKB, ZFP36, MFAP1, H2AC6, GRK5, WDR44, ARID5B, CDK19, BABAM2, VPS39, CNPY4, GALT, OSBP, AGER, SERPINA5, ISG15, P4HA2,
ALAS1, MICALL2, MFSD1, BBS9, IFT88, RAB4B, MAP1LC3B, COX7A2L, MAOB, GCC1, TSPAN15, PRAMEF12, TLE6, PAPSS1, BCL2L13, FTO, SYP, PDZD7, TCFL5, VKORC1, JAM3, TESK2, OSER1, VPS11, PSEN2,
ACLY, FARP2, COG4, NOCT, HECTD3, SH3BP5, EID1, SERINC1, BBS4, S100A4, RNF114, PDGFRB, COL1A1, MEGF8, CST2, FER, HSPA1B, ATP7B, ROBO1, NFE2, HMBOX1, DKKL1, HIPK1, NUDT2, STX2,
ADAM28, NFIL3, SPAG4, PMP22, HCFC1R1, KIF3A, FUT8, KLHL26, CERK, SH3BP4, INHA, SMPD1, P4HA1, SPATA2L, SPSB3, MACO1, HERC1, DDA1, VAMP3, ATP6V0B, PWWP3A, SCGN, FAM168A, DLGAP4, PIERCE1,
IDUA, SDC3, SLC25A20, DXO, PHKA2, PHF20L1, FCHO1, ACKR3, PRSS2, CDK5RAP3, BTNL8, PLAAT4, CALU, SEC22B, ACBD4, YPEL1, TSHZ2, PREPL, KIAA0040, KIDINS220, CMTR1, DHRS2, PKIG, DHX16, CTR9,
SETD3, PCBP3, SHARPIN, ARHGEF3, MAPK8IP2, RMC1, VSIG2, RAB6B, MMAB, DGCR2, CYP21A2, HSPA12A, SGCE, CHSY1, ARL17B, RPS6KC1, TRIM45, FAT1, HAL, PSMA5, STAB2, MMUT, MCOLN3, NME5, NAIP,
CAVIN3, BTG1, HADHB, PELO, TMEM74B, DNALI1, BPGM, SIK2, MPC1, UBTD1, CHD4, NPHP4, APOB, NDRG1, LCMT1, PSMD2, HMGCL, CEP131, CHMP5, CEPT1, DZANK1, SULT1A2, EFNA3, DAB2, RAB17,
ROM1, PRX, APOA4, MMP19, PIK3C3, FBXO42, PAIP2B, NME3, KIF5C, CILK1, INTS3, NDRG4, PRKCZ, MUC13, HSD3B2, COL5A1, ATOSB, SNCG, RB1CC1, CYFIP2, SMARCD3, AKTIP, AGAP1, KCNK3, PZP,
TOR1B, MFGE8, TPST1, SEMA3A, SDK2, CAMLG, AQP2, DYNC2I1, PAGE1, RBP4, KIAA0319L, CNRIP1, OCA2, BNIP3, JUND, CHGB, ZBTB22, DNAJC4, LMBRD1, PTP4A3, TRIB1, ETNK2, PIGV, NSF, TSPAN13,
PRSS21, TUG1, MAPRE3, ST8SIA4, WDR26, PRAME, CSNK2B, TCIM, CEBPE, GPR137B, ATOX1, DNAAF11, TMEM135, MARCHF2, GULP1, TMPRSS15, PLXNB3, RNF5, KLHDC10, GSTM3, SH3PXD2A, TANC2, GALNT6, GALNS, ATP2B1,
SAGE1, DNAJC12, GCDH, ARFIP2, ABCB9, CST5, AGBL5, RNF103, CANT1, SUCO, G6PC2, SERPINI1, PLD3, FKBP1B, MAPRE2, PRKAR2B, MKLN1, PEX2, SYNPO, DOCK1, GDF9, HIF1A, UBN1, CLDN9, GIGYF2,
SF3B5, HCN2, CD55, GOLGA7, PTTG1IP, RECK, PBXIP1, LEPROTL1, ERI3, KIF1B, FOSL2, TBC1D8B, SKIC3, CD101, LIN37, HLTF, GAL3ST4, NECAB3, TMEM230, EGFL6, ZNF280A, SPATA6, MPC2, DKK3, WNT6,
ATP7A, RAD17, DDR2, HS2ST1, FCHSD2, CDK11A, ESS2, MFF, FNDC11, PPT1, INSIG2, ARHGAP5, CLTC, SLC19A3, ITM2C, ABCC10, NGB, DHRS1, PRKCQ, ARVCF, TSPYL2, TBX21, LRPAP1, NXF2B, CDKL3,
GNG7, CST8, EPHX1, COG2, KDM5A, TSPYL4, DNAL4, CEMIP, SYF2, RTN2, PELI2, MYO5A, DACH1, SNAI1, MPPED1, RNF11, HSFX2, RHOC, EEIG1, STK38L, DNAI1, HUNK, PFKFB4, OLR1, KLHL24,
GALNT10, FGF9, DMBT1, PCDH12, MAP1B, GNS, EHD2, PLAAT3, MYH9, SEPTIN6, WDR7, CHKA, WWC3, NEK1, CUTA, CIB2, CTSF, CYP17A1, KCTD13, VPS13B, EPPK1, BTN2A2, SS18L1, TECPR2, PEPD,
SNRNP27, MYH10, RET, SIRAL2, DCUN1D2, SMAD6, COMMD9, GFOD1, PHOX2A, ADGRL1, ZC2HC1C, STX12, AKR1A1, FXYD7, CSRP1, SRP54, PANK2, GDF11, PACS2, COX6A1, STX5, ORM1, CDK5R2, MARCKSL1, BCL9,
HBE1, USP8, GZMM, SNIP1, CHIC2, FRMPD1, PALLD, CCPG1, SYT12, IFT70A, SCPEP1, COLGALT2, ASH2L, DENND5A, TMEM127, CYB5A, PINK1, FAM114A2, MANBA, TTBK2, TENM3, ATG12, GSDMB, AMHR2, MAPK8IP1,
INTS11, VWA1, ITFG1, ENPP4, HSPA1A, OS9, PGPEP1, PLCG2, CHGA, SEMA6D, FLRT2, NDNF, CCDC28A, EXOC1, ABHD17B, LZTS3, DHX57, ARAP1, CEP104, ARPIN-AP3S2, SSTR3, ADAP2, RMDN1, ARHGAP17, H2AC25,
ZKSCAN1, SALL2, LHPP, NRDC, ADRA2C, PFKFB3, SIN3B, TOX4, MMP24-AS1-EDEM2, FKBP14, GBX1, APOL2, VAMP7, TTLL7, GRAP2, PRR14, DLX2, ZNF277, ITPRID2, EGLN3, CREB3L2, EIF4G3, RNFT2, PLCD1, DLX4,
RASL11B, TMEM184C, WFDC1, DCTN2, STIMATE, L1CAM, HP1BP3, CRBN, ADGRG2, ARFGAP3, BTNL3, TMEM80, FMNL3, SPSB1, TAF11, ZKSCAN4, NFKBIL1, ZC2HC1A, SYTL2, WASHC3, CITED2, NTS, AKAP4, APPL2, ABCF3,
GATA6, COG5, MAGEA8, TUFT1, RUNX1, SMPD3, SLC7A9, TRAPPC9, ALPG, LMCD1, MNT, PPP4C, TMCO6, IFT27, TRIM2, ICAM4, AMPD2, ZMAT5, RALGAPB, RND1, FUBP3, TRIM23, CTBS, KYAT3, CDH11,
BCORL1, MAN2B2, KRT3, TNRC6B, LMF1, SULT4A1, SLC25A1, NBPF3, NBPF19, SH3GL3, NCK2, SERF2, EZR, KCNQ1, MAPKAPK2, SCGB1D1, RNF122, FRAT1, TUBG2, ARL4C, PGGHG, CTIF, GM2A, DGKD, KCTD20,
BCL10, ZCWPW1, INTS8, ATP4A, PMM1, ABLIM3, TTC13, TRIM37, SREBF1, THTPA, LYRM9, ARSA, MAPK1, SNED1, ACOT8, DMPK, ZNF224, KDM5B, ZKSCAN5, PPT2, RUBCN, TP53BP1, PPFIA3, DYRK1B, SOX5,
BSDC1, GDAP1, EIF4A2, GNA12, MAGEA2B, GGPS1, PRKACG, ATRN, NTRK1, ZBP1, GAPDHS, SEMA3C, ACTL7B, LOC124900388, EPB41L1, MAP3K3, ELOVL5, TEX13B, CUL4B, TOR1AIP2, ACOT13, SERINC3, NOSIP, ZCCHC14, UBXN7,
PJA2, TYW2, MSH5, ARHGEF40, ARL3, SIK3, P2RX1, SOX11, ULBP2, CYP4B1, TUT1, ENGASE, ATP6V0E2, SLC2A6, SNAI2, ATP1A4, RIC8B, RGPD1, SYNGR3, MBD1, SECISBP2L, CAMK2N1, SPAG9, PPP1R11, BRAF,
MARF1, OPLAH, SIGIRR, KYAT1, RABAC1, ARL2, USP33, LSR, EDNRA, SLC16A10, MLF1, RNMT, TRAPPC14, DBH, TM4SF20, OTOR, AP1B1, TSC2, CTAG2, DDTL, SRGAP2, COPB2, FUCA1, FBXL12, NUDT6,
GSTM4, PI4K2A, IDS, OGA, BTN3A1, CRLF1, PSMD4, CCS, TMEM53, TNFRSF21, CCNJL, DCTN1, SLC22A17, LOC112694756, PGAP6, SEC24A, KCNIP2, ABCC2, POLI, FURIN, NELFE, NBAS, RANBP9, ZER1, FYB1,
MTOR, PEX19, MEAF6, PLEKHO2, SBDS, STX7, WBP1L, FILIP1L, POFUT2, DMAP1, INPP5K, ABHD8, KIAA0513, WSB1, DNM3, MPPE1, SMG7, OSBPL2, GPX4, DNAI4, CES1, STBD1, SVEP1, ASB6, SSX2,
ATP6V1F, CHKB, WDR11, PLEKHS1, CYP4F12, LAMC3, UVRAG, MAN1A1, EGR3, RASGRP2, CEND1, GPC3, REPS2, CCL20, SLC6A16, DNAJC6, MTCH1, HSD17B11, ABCA1, AKR7A2, SLC12A2, ZCCHC24, MACIR, MAGEF1, PNRC1

Decreased expression (1000):
CCNA2, C1QBP, FOXM1, KRT14, KIF4A, CDC20, KIF14, KIF11, PLK1, UBE2C, CCNB2, ASPM, DERA, ADI1, TTK, SUV39H1, CDK1, TOP2A, NUP85, CCNB1, AURKA, MAD2L1, PRC1, DCK, KIF20A,
DLGAP5, HMGB2, HMMR, NCAPH, PCBD1, BIRC5, CKS1B, PSMB8, ZWINT, DEPDC1, HJURP, ISOC1, DCTD, KEAP1, CEP55, NDC80, PBK, CENPA, RACGAP1, ATF5, ERCC6L, SPAG7, ECT2, CDCA3, AURKB,
NUSAP1, SLC35F2, TRIP13, PUF60, MELK, POLE2, STAP2, TACC3, MRPL12, HSPA8, KIF23, LMNB1, MSRA, CDCA8, SHCBP1, MRPS7, PUS1, MYC, KIF15, PLP2, DBF4, TUBB6, DEK, MRPL58, TROAP,
SPC25, NEK2, CDC25B, MKI67, SQOR, FBXO5, NEIL3, CCDC86, SCRN1, PSMB6, RPN1, TPX2, TM9SF3, SORBS3, HOXA10, LBR, KIF18A, TP53, KIF18B, FXN, BORA, DNAJC9, HSPD1, CRTAP, FANCI,
IRX4, MICALL1, SMAGP, NOP16, YKT6, PIMREG, CLN6, CDKN3, MAK16, PFAS, HMGB1, RFC3, GAR1, RPIA, DDX54, FEN1, HNRNPM, FABP5, GTPBP6, IMP4, POMK, GINS1, WDR43, FASN, ANP32B,
MRPL9, CKS2, RAN, CHEK2, HSPE1, MCM3, ELAC2, RRM2, ACOD1, CENPN, MRPL15, MYBL2, MCRS1, MCM5, NOL11, DKC1, SMC4, SYNE2, DDX39A, MCM7, PSMC6, NAT10, HNRNPAB, PARPBP, IGFBP7,
POLA2, RAB25, BRCA1, VBP1, CTDNEP1, EXOSC8, ANXA1, PLOD3, GTSE1, NME1, ACOT2, CENPF, NCAPG, NUDT15, SLC39A1, TIMM9, PMF1-BGLAP, IRAK1, KPNA2, CENPE, AIMP2, SMPD4, UPP1, RYR1, PPRC1,
FGFBP1, ABCE1, MCM9, TLCD3A, EFHD2, BLCAP, DNMT1, DSG3, PTTG1, GINS3, PDF, MRPL3, NOP14, SNX5, UMPS, STMN1, WDR74, HPS6, MRTO4, SPRR1A, SKA1, ARHGAP11A, SNRPE, NSMAF, DTYMK,
RAD51AP1, SUMF2, MORC3, CCT6A, KRT5, SRMS, SPRY2, OIP5, LPGAT1, YEATS4, PTPN20, ELOVL6, MRPS2, METTL1, TMEM109, NCAPG2, MYH2, SNRPA1, HOXA10-HOXA9, PLK4, PUM3, CDT1, LRIG1, PFN1, FIRRM,
AHSA1, TWF1, PSRC1, CCNF, SPDL1, CCT8, TK1, TMPO, BUB1, MTHFD1, CHEK1, DPH2, CKAP2, DDX56, POLE3, MYBPC1, TSEN2, PALB2, RAPGEFL1, CDCA4, STAT6, SESN1, TIPIN, SIAH2, SPINK5,
SYNCRIP, PTPN3, POLK, SPAG5, GINS2, CDK4, IARS1, RHCG, SPRR3, H2AX, KRT6A, GEMIN4, TIMCC, REEP4, HNRNPA2B1, HMGN2, TMPRSS11E, VRK1, PGM1, KRT13, POLR3E, H2AZ1, DAZAP1, ERAP2, TMEM243,
CRCT1, BARD1, AUNIP, POLR1G, SPARCL1, BASP1, TEAD4, CCT3, APOBEC3A_B, CENPU, TCOF1, PPP1R8, TEX10, EVPL, PA2G4, TRMO, TMPRSS11D, NPM3, UBE2S, SNRPA, NMI, SPRR1B, PARP2, HLF, CCT4,
LSM5, ARHGEF5, DDX28, SENP6, SPOUT1, TMEM11, RAD23B, ANXA7, CCNC, CDC25A, SAE1, MRPL4, MSN, TBC1D2, DUS1L, CBR3, MCM6, CSE1L, NOL8, F8A2, ARHGDIB, KANK1, RIOX1, PSMG1, IVL,
WDR82, MRPS16, SLC2A4RG, LSM3, NIT2, SRSF2, RBMX, PSMD14, FOXE1, MZT2B, GLOD4, BANF1, SINHCAF, MGST2, XPO1, PTPN9, SET, ASCC3, SOAT2, CSRP3, STYK1, RIOX2, TCERG1, SNRPG, NOC3L,
EIF5, CAPN15, NSD2, NDUFB2, GNL3, SYPL1, ASF1B, ASPSCR1, RBL1, GALP, ADGRA3, NUP62, SERPINB13, PCNA, DEAF1, KANSL2, SLC25A13, NUP54, STAG2, ESRP2, GJB5, TRDN, MMADHC, BAZ1A, AVEN,
DNA2, PCNT, ALDH3A1, WDHD1, CUTC, SLC25A2, CCT2, TIMELESS, PTK6, DDX23, DHX30, PSMD8, LOC128966597, EMG1, PRKX, NETO2, PHF11, MPZL2, NLE1, HAUS7, TACC2, TMED3, ERAL1, TIMM13, SNUPN,
NELFB, HNRNPA3, RAB33B, KLK10, SUCLG2, JADE2, PPIF, KIFC1, TFDP1, ARL6IP1, FOSL1, UBXN8, DNAJC2, RCC1, NT5E, TXNDC5, ARHGDIA, IL1RN, COX6A2, SLC61A1, DCPS, USP13, EIF3B, TSPAN4, COX10,
NMU, TNIP2, USP1, ACOT9, GADD45GIP1, BMAL2, CASQ1, PTGES3, HOXA11, DNM1L, UBE2E1, REXO4, NAT9, YJU2, HINT1, FLOT2, DCAF17, MCMBP, BRIX1, ITGAE, CCT7, TAF15, RFC5, HEATR1, AIMP1,
KLK11, LY6D, DTL, TPM3, SNRPB, MIS18A, METTL4, NFKB1, CCDC59, TIMM23, MYL2, POLR2D, HERC6, CTPS2, CLCA2, SLC3A2, BID, MRPS35, PCLAF, EIF4A1, MPDU1, ANAPC1, CENPI, SEPHS1, SMYD2,
NUDT1, SMYD5, PUS7, HELLS, PSMD11, PSMC3, ALG5, RBM47, RCC1L, HNRNPH3, PLEK2, RRP9, AEN, HRAS, CCT5, SF3B3, NIP7, GGCT, MLST8, DSC3, RRM1, ST14, NT5C, TRMT5, TSSC4,
TRIM28, ZNF750, MAPKAPK5, KRT6B, ERH, ANKRD2, MTPAP, MZT2A, SFRP1, MCM10, DCLRE1A, NUP37, STIL, S100A2, PTMA, INPP5E, REEP5, IGFBP6, IPO4, PHF2, KLK13, ECPAS, VWF, POLD1, FBXO17,
GEMIN2, EOGT, PSMA3, ATIC, NME4, TWNK, SRSF3, SPRR2B, EXOSC5, CENPM, TIMM44, FASTKD2, CTCF, URGCP, VRK2, PSMA4, ZWILCH, RXYLT1, AGPAT5, PAICS, ORC6, EMC6, IMPDH2, NAA15, NOP2,
RRP7A, MCM4, FBL, CLIP1, MMP14, CA3, HNRNPF, HSPH1, ARFGAP2, NCLN, C2CD5, PMPCA, CHAF1A, HDGFL3, IFRD2, S100A8, ST20-MTHFS, RFX7, PPP3CC, PAGR1, CENPC, NUP107, MANEA, CBX5, ATP2A1,
TMSB15C, TSKU, HMGN1, ATAD2B, MCUR1, ANP32E, TRAF4, TNNI2, CBLL1, CRYBG1, PDSS1, YARS2, DNAJC5, IL4R, PPP1R14B, SREK1, GABBR2, PRMT5, CNBP, DONSON, ALOX15B, CEBPD, CNDP2, KIF22, ZMYND11,
UTP18, KRT16, WDR18, HGS, PTBP1, CD320, COL4A2, AKAP1, SNRPF, LARP7, ZNF282, MYH7, LOC102724594, CLUH, ADRM1, CLDN8, UCHL5, NHP2, SEPTIN9, ZC3H4, MAGOHB, GDF15, PDS5A, DUOX1, TOR3A,
MRPL11, CHN1, GPR87, MED22, ITGB1BP2, EIF4ENIF1, PMS1, WSB2, PES1, NFKBIA, SLN, CYREN, SLC35B1, MOGAT1, HSPB1, MED28, MTHFD2, TNKS2, MRPL17, TSR1, NPM1, MRPL19, PRMT1, RBBP8, ARAF,
WDR4, FERMT1, MRPL24, COL4A6, GPN1, KLHL41, MRPL23, MYL1, RPL39L, FCER1A, RBX1, FIS1, PRR15L, TMX1, HOPX, AK8, PRDX4, VSNL1, ABT1, QTRT1, GSTO1, TAOK3, DARS1, GPSM2, FAM149A,
SRSF7, YAF2, TMEM43, INAVA, TMSB4X, NDC1, CPSF6, CDC25C, CASP8AP2, KBTBD2, PSMD5, BYSL, ZFP30, ENTR1, PTPRZ1, MAPKAP1, CNOT9, LANCL2, CSK, GRPEL1, GFUS, LETM1, MAPK13, SMC5, REV1,
RIPPLY3, EIF4H, MYH6, PKP3, TRA2B, EXO1, GGH, TRIP6, ARAP2, EIF4G1, PRPF19, ENG, TMED1, HAT1, PRPS2, MRPL46, GTF3A, STOML2, TNFRSF6B, CTPS1, SETMAR, SRPRB, CCDC91, BOP1, TRIB3,
SSBP1, DSN1, FADD, SETD1B, ELOVL1, FHL2, DDX18, POU5F1, MRM3, ADH5, FAT2, IPO7, BNC1, ZFYVE21, TAF1A, PAK1IP1, PCBP1, DPAGT1, NCS1, TARBP2, ZNF107, DUT, LHX2, SYNM, HMBS,
CSTA, PYGM, MYBBP1A, METTL8, CDC6, ARPC5L, CCL19, HSP90AA1, RAB27A, ATAD2, TUBG1, ARIH2, SLC1A5, LINS1, NME2, MYF6, RAB11FIP2, CYCS, BCHE, ARMC6, PPP2R1A, LPAR2, TDP1, WDR12, ACTA1,
CAND1, RBM39, RANGRF, RBPMS, NUP58, TBK1, CNIH4, TPK1, MRPS34, THUMPD2, CDK7, CDC42SE1, AARSD1, STX17, FASTKD4, ILKAP, TUBGCP4, SLC25A38, DPP3, IFI16, U2AF2, CUL1, IFITM3, THOC7, HMGA2,
PPP2R2A, VCP, RAB35, GMPPB, VDAC1, PTS, ZBTB16, ESRP1, DDIT4, LAMP5, PPP3R1, DNAAF5, BHLHE40, RCN1, DDX47, GYG1, POLR1F, E2F8, MYL11, NUCKS1, EIF4E, HSP90AB1, SUMO4, TAF5, HNRNPK,
SNRPD2, PRPF8, U2SURP, MAPK1IP1L, EPCAM, SPTLC1, COQ2, GRWD1, TMEM33, RPL36AL, RPL3L, ETV4, ACKR1, RAD54B, TXNDC9, SLC7A1, SHMT2, MTIF2, MYO19, CDX1, FANCC, TFCP2L1, GALNT14, ACSM1, CASQ2,
RBM10, NCAPD3, PMEPA1, SLC1A3, NIF3L1, TFPT, EFS, KRT15, MRPL39, TNNC2, AMMECR1, CRNN, CDK2AP1, UBA2, NFKBIB, MAPK6, PAXIP1, GALNT11, KARS1, OTUD4, NUBP2, BUB3, UTP25, ENOPH1, MLLT11,
PPIH, SPPL2A, SEH1L, TRMT11, ELP5, RRS1, CDH10, ACSL6, HOXA1, ADCY8, MGAT4B, DHFR, IL12RB2, GPX3, MYOT, MAP3K6, CASD1, DIO2, CTSL, NFIB, HLA-C, TBC1D1, SLURP1, NOC4L, EIF6,
ZNF274, PSMC1, HEATR3, MDN1, COA3, SMPX, KRR1, P2RY1, PCF11, SAP30BP, SLC25A5, CTAGE8, RRN3, GALNT12, AGMAT, LRP8, LSM6, GART, MYOZ3, SELENOT, MBNL1, SMN2, MDFI, EXOSC9, HMGA1,
WTAP, ZBTB35, COPS3, ETFA, CYB561D2, CRTC3, SLC27A3, RNPS1, PDCL3, TNNT3, ZFP37, LRRC41, APEX2, CCN6, KMT5A, PDIA4, KLK12, TFAM, TOR1A, LAD1, ACTN2, TMA7, TUBGCP3, VIM, TCHH,
PPP1R13L, CCNO, SULT2B1, RBM14-RBM4, POLE, MACROH2A2, NIBAN1, ELOVL2, ZCCHC10, NOLC1, DNTTIP2, MSL2, NXT1, TMA16, UTP20, PSMA1, ANAPC10, GTF3C3, CMPK1, KAT5, MYL3, RAD51, PROSER1, GALE, APPL1,
SYNPO2L, PNN, SDC1, TPRA1, FAM216A, SEC13, TFAP2C, MRPL35, CSF2RB, SPCS3, HSPA14, SNRPD3, POGK, TOMM40, GOT2, MMRN1, KCNMB1, SMNDC1, C1GALT1C1, TP63, RAB38, CNOT7, NDUFAB1, ECH1, ENTPD6
